Organism: Homo sapiens
Source: Harmonizome dataset CM4AI KOLF21J CRISPRi Gene Perturbation Atlas
Set type: gene perturbation
Association: gene-gene perturbation associations by differential expression of gene A following perturbation of gene B
Measurement: gene expression by RNA-seq

Increased expression (253):
ATP13A4, ZNF503, VWA5B2, NPPB, CD209, DNASE1L2, TMEM244, SERPINE3, PCDHGB3, RRAD, AFM, SGPP2, CLEC12A, PDE6A, ISM2, OR2A25, TBX22, HNF4A, GPR4, COL19A1, TMPRSS11F, RNF17, ENPP6, AGTR1, LILRA6,
CCL5, CCDC146, GUCY2F, RPL3L, TDRD9, TNS4, SLC28A3, S100A1, LRRC61, MRC1, AIRE, CPLX1, GRP, ADAMTSL5, RAPSN, DSG3, PDE7B, PTH2, SLC22A13, ESX1, SIGLEC5, ASB12, ASB10, GRIA2, TCAF2,
SLC39A5, MYL3, ACOT1, OR56B2, SPI1, PLN, RD3, KRT80, SPRR2E, TBC1D3B, MUSTN1, NEURL3, IFIT1B, SMPX, BDKRB1, CD300LF, ZNF726, CIMAP1B, H4C15, POU2AF2, LHFPL7, GSTT4, ELOA2, DIPK2B, CFAP119,
ASDURF, STING1, GBP4, F5, ABCA8, SLC9A4, MYH13, TLR6, OR1R1, PTP4A1, ANXA10, OR7C1, NXPE4, TEX101, CLDN9, C5orf58, TBX3, INSRR, GATA1, GATA3, CSAG2, CCDC42, BEST3, RGS21, NR0B2,
CLDN22, CDKN2A, GJD2, GJD4, OASL, OR13A1, CSTA, HSD17B13, AQP7, S100Z, NOX1, UGT2B17, SLC6A17, HUS1B, GABRR2, DRD2, C2CD4A, KCNF1, PALMD, PRSS57, TCF21, HSF4, MUC5AC, SLC40A1, SLC25A52,
APOH, PRF1, PCDHGB5, A3GALT2, ITGBL1, IL40, VWA7, TRIM7, LRRC25, GSC2, OR13G1, IGIP, PLA2G2C, ESPNL, CNR2, DRC1, GSDMA, CFB, IDI2, HSPD1, THBD, C8orf89, EGR4, TEX12, ASTL,
HLA-DQA1, FGR, SYNGR4, NT5C1B, ZIM2, CTSF, ITGA8, MC5R, LAMP3, GPT, OR5A1, FXYD4, MSLN, R3HDML, PITX1, TMPRSS13, ANKRD30A, NPC1L1, IRX1, TAS2R43, NEUROD4, CACNG3, TCN1, DUOXA1, HRG,
GREM1, AMER3, DCAF8L2, KCNJ15, LRRC74A, APOL6, OR51I2, CCDC83, TLDC2, H4C6, ACTA1, ZMYM4, PDLIM7, ZNF609, AP5S1, STAB2, BBS5, MUC4, TMEM63B, TCEAL4, MCM3AP, NMNAT1, HLA-DRB1, MROH6, MRPL36,
SEPTIN11, CDK2, LGALSL, BTLA, IZUMO4, SEC14L4, RAB11FIP5, IRX2, C17orf113, CPS1, SCN10A, SHROOM3, KLHL29, LHFPL4, LOX, ST8SIA4, UFM1, B3GNT9, NAT14, PLA2G15, RIPOR2, JADE1, NUFIP2, CIAPIN1, UTP18,
POLR2C, PRPF38B, PSAP, TPMT, RSAD1, ZFAND2A, ZNF30, TRAF7, TNS2, SLC5A6, STRADB, LRRC8C, MYO9B, GPS1, PPP1R16A, ITGA3, RTL6, PLAAT3, PDPK1, PDE4D, PHLDA3, POLR3K, ATF6B, ARF3, KIFBP,
TRIM65, DNAJC1, ZNF35

Decreased expression (106):
HBA2 FAM81B GRM2 TMEM88 YPEL4 SPDYE6 HLA-C SEMA7A CARD6 CPZ SHOX2 ERICH6 DUSP8 STMN4 P2RY8 LRRD1 CHADL BSND PLIN1 ZC3H11C TSGA13 S100G IMPG1 TMPRSS6 APOBEC3G
TTLL10 SYT5 SLC31A2 AMH RBM24 ADGRD1 CLEC4A C1orf105 HLA-G ADAM12 PATL2 MLIP ALOX12B BTNL8 CXCR2 SLC6A11 BTNL2 RAB40A CYP39A1 SARAF WDR73 RNF122 SLC7A11 PIGS CFAP90
MYO1D KIF2A CERS3 UBA6 MTUS1 DEUP1 FAM186A PCDHB16 L3MBTL2 C1orf210 NUP62CL AP2M1 FHL3 SLC16A6 CRHR1 SLC25A26 ALDH1A1 FXYD3 MYO16 HSD17B7 AGA-DT GPR82 SHLD1 H2BC4 GK5
ELMO2 GLIS3 PZP ZNF404 POLR2J2 REN NTNG2 BCL6B CYP20A1 TMEM123 TMEM74 SLC2A1 CIAO2A RTL8C BUB1 SANBR MMP26 STRIP2 DPP8 PRMT5 CAPN5 NR4A1 CDC16 FOXL2NB TRAK2
ELL PSMC4 LRRC59 NTF4 LYSMD1 TSTD2

Set: MPI
mannose phosphate isomerase. Phosphomannose isomerase catalyzes the interconversion of fructose-6-phosphate and mannose-6-phosphate and plays a critical role in maintaining the supply of D-mannose derivatives, which are required for most glycosylation reactions. Mutations in the MPI gene were found in patients with carbohydrate-deficient glycoprotein syndrome, type Ib. Alternative splicing results in multiple transcript variants. [provided by RefSeq, Jan 2014] (NCBI Entrez Gene Database, 4351)
